Organism: Homo sapiens
Source: Harmonizome dataset NIBR DRUG-seq U2OS MoA Box Gene Expression Profiles
Set type: drug perturbation
Association: gene-drug perturbation associations by differential expression of gene following drug perturbation
Measurement: gene expression by RNA-seq

Increased expression (33):
CCT7, NONO, DAD1, PDLIM4, HMGA1, EIF5AL1, CISD1, SNRPB, VPS28, EMP3, RNASEK, POLR2I, UPP1, MT2A, COX8A, KRT18, NOC4L, C11orf24, BOP1, ASL, PLAC8, TIMP1, ADRM1, RPL37A, TAGLN,
NT5DC2, SNU13, MTLN, ATOX1, TGM2, TMEM258, PQBP1, RPS16

Decreased expression (7):
- MAGED1 (MAGE family member D1)
- TPM1 (tropomyosin 1)
- USP21 (ubiquitin specific peptidase 21)
- USP42 (ubiquitin specific peptidase 42)
- NDN (necdin, MAGE family member)
- SERINC1 (serine incorporator 1)
- S100A3 (S100 calcium binding protein A3)

Gene list: BF-24-JN36_1uM
Dose=1uM, 6-[(3~{R})-3-oxidanylpyrrolidin-1-yl]-5-pyrimidin-5-yl-~{N}-[4-(trifluoromethyloxy)phenyl]pyridine-3-carboxamide, Allosteric ABL1 inhibitor targeting ABL1, ABL2 (Novartis, 89907349)
Link: https://pubchem.ncbi.nlm.nih.gov/compound/89907349
